# BRD-A11087911_-666_PC3_24.0_h_10.0_um

Organism: Homo sapiens
Source: Harmonizome dataset LINCS L1000 CMAP Signatures of Differentially Expressed Genes for Small Molecules
Set type: small molecule perturbation
Association: gene-small molecule associations by differential expression of gene following small molecule perturbation
Measurement: gene expression by L1000 assay

Increased expression (31):
1060P11.3, AGR2, AKR1B10, ASRGL1, CCDC92, CEACAM7, CLCA1, COX7A1, CRISPLD2, DCXR, DUSP6, G6PD, GPX2, GSTM3, H2AC6, H2BC12, H2BC5, MIR22HG, MMP1, NELL2, ODC1, PEG10, PNKP, PRKAR2B, SLC25A6,
SLC26A2, SLC26A3, TMSB15A, TSPAN3, TUBB2A, UGDH

Decreased expression (45):
AQP3 C1R C1S C3 CALD1 COL4A1 COL4A2 CRABP2 CSTA FABP7 HACD3 HBB HS3ST1 IFI44 IFIT1 IGFBP3 IL1B IL1RN KANK1 KLK10 KRT14 KRT6B LIPA LOX MLLT11
MYC NDRG2 PERP PSMB8 RAB25 RBPMS S100A2 S100A4 SCEL SERPINB5 SERPINE2 SLC43A3 SLPI SORL1 SPRR1A SPRR1B TACSTD2 TGFBI TM4SF1 VGLL1
